Organism: Homo sapiens
Source: Enrichr library LINCS L1000 Chem Pert
Set type: genes differentially expressed after treatment with a drug or compound
Resource: https://clue.io/

Up-regulated or higher (156):
AK2, APMAP, CCDC59, DCTD, ELF5, CYP46A1, EDA, BCL7C, MSX1, CFH, CNTNAP2, EPS8L1, CACNA1D, DUSP5, ITIH4, GM2A, CEACAM21, BBS4, HCFC2, KCNF1, MT1G, NNT, FOXC2, ANKRD17, CPA2,
ARHGAP28, RAD50, LY75, FRY, SLC16A2, ITPR1, CD44, PRPF18, KIF5C, CKB, DSN1, VWA7, GPR107, DCN, KDM5B, PGM5, ANGPTL2, XPNPEP1, HAVCR1, TAF6, MTMR7, PPIL2, NRG1, HLA-C, FAM13B,
CASP10, C1QA, DIXDC1, RBMS1, MATR3, ARG2, PLPBP, UTP14A, DTNA, RTCB, GNAS, PNP, CD80, DNAJC9, SOWAHC, ANXA4, C11orf71, ECH1, AMDHD2, AP2S1, AOC1, RER1, COX7C, PMEPA1, NPAS2,
HIGD2A, LMO4, ATG13, MBNL1, IGHM, OSGIN1, PTPRF, HLA-DRA, ATOSB, HIGD1B, HSPB1, CA5BP1, PRCP, H2BC4, ANKRD40, AKAP8L, ANGPT2, IL16, KLHL26, PWP1, BMP4, BTD, MIS18A, DYSF, NPM3,
CCL25, APOO, CEP104, MAP3K7, DRD2, BAP1, PKLR, AASS, HSPH1, GARRE1, HNF4G, NPM1, CDC14B, KLHDC8A, HOXA11, ZNF821, TAF1A, MPIG6B, UBE2C, RAB3GAP2, MPP3, CTBP1, TNFRSF25, MLNR, PTPN1,
NCR3, CSF3R, SUB1, CCND2, HTATSF1, DICER1, REG1CP, MAP2K2, ENPP1, AKR7A2, GIN1, PHGDH, SLC35A1, INKA2, MEIS3P1, CCL17, EGF, ABRAXAS2, PRKAG2, NBR1, ADARB1, CCNC, PSMA2, HNF4A, DHX40,
ZNF91, CACNA1B, CPLX2, C6orf62, FAM234B, LEPR

Down-regulated or lower (179):
GNPTAB, CCT3, EPHB1, CD4, HBB, HSPA1A, CASP7, ARID3B, CREB1, IL6, UTP25, CCL5, RAI14, HESX1, BLOC1S1, STAT5B, CASP10, NR2E1, PCM1, TSPAN3, KIF14, ALDH6A1, RPL39L, TMEM109, ATP2C1,
CCR10, LRRC41, ARHGAP15, AP4E1, YKT6, CLEC5A, NR2C2, ANK2, APRT, BBLN, PRKACA, ACKR1, CSNK2A1, CANT1, CAPG, HAND2, CALR, DCK, ADAMTS2, ELF4, ERGIC3, ANGEL2, CARMIL1, HDAC6, GABPB1-IT1,
FOXG1, GNL3L, ARID5B, CHD3, PLSCR1, CALM1, CES3, GRB14, ABHD2, DOC2B, EVA1B, CLEC1B, ARHGAP33, EML3, AP3S2, PDE4DIP, CACNB1, STX4, ELK4, CTAG2, CLN3, CRYBB1, AFF4, PTPRK, SKIC2,
ARL3, RFX5, DSP, DCAF6, FOXO1, CACNA1A, PAICS, ADH5, CSTF1, PIN1, ALDH3B1, ASGR2, RAB31, CRB1, BAD, BACE2, FMO2, EFNA4, ASMT, EPOR, DHRS2, ADAM2, DHX9, PHKB, ELP5,
SPAG7, BNIP3L, BLNK, CEBPA, ALMS1, EGFR, EP300, MTCL1, BMAL1, CD81, AMACR, APOC4, FAM53B, KIT, NALF2, CENPC, FLAD1, BHLHE40, AJAP1, CST1, IGF2R, ABHD6, CYLD, ACTL7A, ADCY2,
ASAP3, CEP97, ALDH9A1, CLDN18, CHL1, CASKIN2, ALDOA, ATP6V1D, ST3GAL5, NPEPL1, ADO, CLINT1, ABCG1, BNC2, HBQ1, CLOCK, FBXO11, EHMT1, CDC16, CRK, CA4, CCNL2, XBP1, ASIC3, BUB1,
JMJD6, HLA-DRB6, NGRN, PLS1, AKT3, CCN2, DIO3, CUL3, STXBP2, ALX3, ETF1, ANKRD12, ATF6, B3GALT1, SMNDC1, DVL2, HMGCS1, GDPD5, COPB2, COX8A, ATP7A, MVB12B, CNOT4, GUCY1A2, AKAP10,
ACSBG1, PRKACB, ARHGAP35, APOA1

Gene set: CPC004 HCC515 24H-proscillaridin a-10.0
